Set: GSE58724 1 V 4 OXYMETHOLONE MOUSE
Species: Mus musculus
Database: Enrichr library RummaGEO DrugPerturbations 2025
Study: GSE58724
Set type: genes differentially expressed after treatment with a drug or compound
Resource: https://rummageo.com/

Up-regulated or higher (1085):
Aatf, Abca2, Abcb1b, Abhd14b, Ablim1, Abr, Acads, Acap1, Accs, Acot7, Acp6, Acsf2, Actg1, Acvr1b, Acvr2b, Adam15, Adamts10, Adap1, Adck1, Adgrg1, Adgrg3, Adgrl4, Adh5, Adi1, Adora2a,
Adss1, Afap1l1, Afdn, Aff3, Agk, Agpat2, Ak4, Akr1b1, Akr1e1, Aldh2, Aldh7a1, Aldoa, Alox5ap, Ampd2, Angel1, Ankrd10, Ankrd13b, Ankrd29, Ankrd63, Ano10, Antxr2, Anxa1, Anxa11, Anxa4, Anxa6,
Apbb2, Appl1, Arap1, Arf3, Por, Arhgap25, Arhgap30, Arhgap4, Arhgap9, Arhgdib, Arhgef16, Arhgef18, Arhgef2, Arhgef3, Arhgef5, Arhgef6, Arid5a, Armc10, Armcx2, Armcx4, Arpc1b, Arpc2, Arrdc4, As3mt, Asl,
Atp10a, Atp13a2, Atp23, Atp2a3, Atp8b2, Atxn10, Azin2, B4galnt1, B4galnt4, B4galt4, Batf, Bckdha, Bcl2, Bcl2l14, Bcl7c, Bcr, Begain, Bex2, Bgn, Bin1, Bin2, Blcap, Bloc1s2, Bri3bp, Btbd9,
Bzw2, Ca11, Ca12, Ca9, Cabcoco1, Cables1, Cadps2, Calhm2, Camk1, Camk2a, Camk2g, Camkk1, Cand2, Capg, Capn2, Capzb, Card19, Cav2, Cavin1, Cavin3, Cbfb, Ccar2, Ccdc102a, Ccdc149, Ccdc166,
Ccdc40, Ccdc69, Ccdc88b, Ccdc91, Ccm2l, Ccn3, Ccnd2, Ccnjl, Cd27, Cd34, Cd37, Cd53, Cd63, Cd79b, Cd9, Cd93, Cdca7l, Cdk6, Celf2, Cep170b, Cep19, Cerk, Cers4, Cers5, Chmp2b,
Chst12, Cibar1, Cish, Cited2, Ckap4, Cldn4, Clip4, Cln3, Clnk, Clstn1, Cluh, Cmtm3, Cmtm7, Cmtm8, Cnn2, Cnpy3, Col16a1, Col4a1, Col4a2, Colgalt1, Commd7, Cops7a, Coq2, Coq8a, Coro1a,
Coro1b, Coro2a, Coro7, Cotl1, Cpne3, Cpq, Cpsf3, Crispld1, Crlf2, Crot, Crtap, Csf1, Csf2rb, Csf3r, Csnk1e, Csrnp1, Ctbp2, Ctnnbip1, Ctps2, Ctsc, Ctu1, Cuedc1, Cul7, Cxxc5, Cyba,
Cyfip1, Cyfip2, Cyp4v3, Cyp7b1, Cytip, Dab2ip, Dapp1, Dbp, Dctd, Ddah2, Ddx10, Ddx54, Decr1, Def6, Def8, Dennd2d, Dennd3, Dexi, Dgkz, Dipk1b, Dkkl1, Dleu7, Dmac2, Dnajc2, Dnmbp,
Dnmt3a, Dnmt3b, Dntt, Dock1, Dock10, Dock11, Dock2, Dok2, Dtd1, Dusp2, Dusp5, Dusp6, Dync2li1, Ebpl, Ece1, Echs1, Ecscr, Edem2, Eef1a1, Eef2kmt, Eeig1, Eeig2, Efhd2, Efna1, Efna4,
Egfl7, Egr1, Ehmt2, Eid2, Eif4e3, Elmo1, Elovl6, Elp3, Emcn, Emid1, Emilin1, Eml4, Emp3, Entpd1, Entpd6, Epb41l4b, Epop, Eps8l2, Epsti1, Erg, Erlin1, Esam, Etv6, Eva1b, Evc2,
Exoc3l2, Ext2, Eya1, F11r, F2rl3, Faah, Faap20, Fam120b, Fam171a1, Fam171a2, Fam171b, Fam177a, Fam181b, Fam217b, Fam234a, Fasn, Fbh1, Fbp1, Fbxl6, Fbxo17, Fbxo21, Fbxo22, Fes, Fgd1, Fgd2,
Fgfr1, Fggy, Fkbp1a, Fkbp3, Fkbp9, Fli1, Flna, Flnb, Flot1, Fmnl1, Fnbp1, Fndc10, Foxp4, Frmd6, Frmd8, Fut7, Fxyd5, Fyn, Fyttd1, Fzd8, G6pc3, Gaa, Galk2, Galns, Galnt11,
Galnt6, Gata2, Gatm, Gbx2, Gcat, Gcnt2, Gfi1, Ggt5, Galt, Gimap1, Gjb3, Glb1, Glipr1, Glud1, Gm2a, Gmfg, Gmnn, Gmpr, Gna15, Gnb4, Gng10, Gng11, Gng12, Gng2, Gnl1,
Gnl3, Gnpnat1, Gnptab, Gns, Gpatch4, Gpr132, Gpr171, Gpr65, Gprasp3, Gprc5b, Gpsm1, Gpsm3, Gpx7, Grhl3, Gsdmd, Gsto1, Gtf2i, Gtf2ird1, Gusb, Gyg1, Gys1, H13, H6pd, Hacl2, Hadh,
Haghl, Hcls1, Hdac7, Heg1, Hes6, Hexa, Hexb, Hhex, Hibadh, Hip1r, Hk3, HLA-DMA, HLA-DOA, Hmgn3, Hmox2, Hnf4a, Homer3, Hoxa10, Hoxa7, Hoxb4, Hoxb5, Hsd17b11, Hsd17b12, Hsd3b7, Hsh2d,
Hsp90ab1, Ica1, Icam1, Icam2, Idh2, Ier3, Ifngr1, Ifngr2, Ift43, Iftap, Igfbp4, Igsf10, Igsf9, Il11ra1, Il12a, Il12rb1, Il16, Il17re, Il18rap, Il21r, Il27ra, Il2rg, Il4ra, Il6st, Impa2,
Impdh1, Inf2, Inpp1, Iqce, Iqgap1, Irag2, Irf2bpl, Isoc1, Itga5, Itga6, Itgal, Itm2c, Itpk1, Itpkb, Jag2, Jak3, Jtb, Kat2a, Kcnab2, Kcnh2, Elk3, Kcnk12, Kctd1, Kctd10, Kctd15,
Kctd17, Kdsr, KIAA2012, Klhl22, Klhl5, Klhl6, Klk8, Krt18, Kyat3, Lama4, Laptm4b, Laptm5, Lars2, Lasp1, Lat, Layn, Lcp2, Ldaf1, Ldhb, Leprotl1, Letmd1, Lgals3bp, Lgals9, Limd2, Lipa,
Lmo4, LOC728743, Lpgat1, Lrrn4, Lrfn1, Lrp5, Lrrc49, Lrrfip1, Lsp1, Ltbp4, Ltbr, Lxn, Lyn, Lysmd2, Lzts2, Macroh2a1, Maged1, Maged2, Magi2, Man2a2, Man2b1, Man2b2, Mansc1, Map2k5, Map3k14,
Map3k3, Map3k5, Map4, Map4k1, Mapkapk2, Mapkapk3, Marcksl1, Marveld1, Matk, Mboat7, Mc5r, Mccc2, Mcfd2, Mcoln2, Mcoln3, Mdfi, Mef2c, Meis1, Mex3a, Mfge8, Mfng, Mgat5, Mgrn1, Mgst1, Mical1,
Mink1, Mlec, Mllt6, Mpnd, Mpo, Mpzl1, Msi2, Msra, Msrb2, Msto1, Mtap, Mtdh, Muc13, Myadm, Myb, Mybbp1a, Mycbp2, Mycn, Myct1, Myl10, Myl12b, Mylk, Myo1f, Myo1g, N4bp3,
Napsa, Naxe, Nbdy, Ncf2, Nckap1l, Ncs1, Ndrg1, Ndst1, Nefh, Neo1, Nfam1, Nfkb1, Nfkbia, Nfkbie, Nherf1, Nhlrc1, Niban2, Nicn1, Ninj1, Nipsnap1, Nkx2-3, Nlgn2, Nln, Nlrc3, Nme4,
Nnt, Nob1, Myc, Notch3, Npdc1, Npepl1, Npm1, Cnp, Tec, Nrgn, Nrros, Nsg1, Nt5c3b, Nudt16, Nudt16l1, Nudt3, Obsl1, Orai1, Orai2, Orai3, Osbpl3, Osbpl5, Otos, Otulinl, P2rx4,
P3h3, P3h4, Padi4, Pafah1b3, Pafah2, Palm, Pank1, Panx1, Papss1, Paqr7, Paqr8, Pard6g, Parn, Parp8, Parvg, Paxx, Pcbp4, Pcgf2, Pcp4l1, Pctp, Pde4b, Pde9a, Pdia4, Pdia5, Pdk1,
Pdlim2, Pdrg1, Pdxk, Pecam1, Pfkfb3, Pfkp, Pgam1, Pgghg, Pgk1, Pglyrp1, Pglyrp2, Pgm1, Phf20, Phgdh, Phlda2, Phldb3, Phpt1, Phyh, Pigq, Pigx, Pik3cd, Pik3cg, Pisd, Pkia, Pkm,
Pak1, Pkn3, Pkp3, Pkp4, Pla2g4a, Plac8, Plcb2, Plcb3, Plcg2, Plec, Plekha2, Plekha5, Plekhb2, Plekho1, Plod2, Plod3, Plp2, Plpp6, Plppr3, Pls3, Plxdc2, Plxnb2, Pnck, Podnl1, Pogk,
Poglut1, Poglut2, Polr1g, Pomgnt1, Pomgnt2, Pomk, Pou2af3, Pou6f1, Ppfibp1, Ppic, Ppif, Ppm1f, Ppm1m, Ppp1r18, Ppp1r26, Ppp1r3b, Ppp3ca, Ppt1, Prdm5, Prdx5, Prickle3, Prkag2, Prkch, Prkcq, Prkd2,
Prkd3, Prkra, Prmt3, Procr, Prpsap1, Cap1, Psd4, Psmb10, Psmb8, Psme1, Pstpip1, Ptgds, Ptgs1, Ptk2b, Ptk7, Ptov1, Ptpn18, Ptpn6, Ptpn7, Ptprc, Ptprcap, Ptpre, Ptprf, Ptprs, Pts,
Pum3, Pus1, Pygb, Qdpr, Rab11fip5, Rab17, Rab31, Rab32, Rab37, Rab38, Rabac1, Rabep2, Rabggta, Rac2, Ralgds, Ralgps2, Ramp1, Rasa3, Rasa4, Rasal3, Rasgrp2, Rassf2, Rassf5, Rbfox2, Rbpms,
Rcn1, Rcbtb2, Rcn2, Rcn3, Rcor2, Rcsd1, Repin1, Reps1, Retreg1, Rftn1, Rgs19, Rgs2, Rhbdd2, Rhob, Rhoh, Rhoj, Ric8a, Rigi, Rilpl2, Rin3, Rinl, Riox2, Ripk3, Ripor1, Ripor2,
RNASET2, Rnf122, Rnf13, Rnf130, Rnpep, Robo4, Rpgrip1, Rpl13, Rpl23, Rpl23a, Rpl30, Rpl32, Rpl4, Rpl9, Rps14, Rps24, Rps4x, Rps9, Rras2, Rsl1d1, Rsl24d1, Rsu1, Rundc3b, Runx3, Rwdd2a,
Rxylt1, S100a11, S1pr4, Saraf, Sash3, Saysd1, Scamp1, Scamp2, Scap, Scarf1, Sccpdh, Scrn2, Sdad1, Sdc2, Sdr39u1, Sdsl, Sec31a, Selenom, Selenon, Selplg, Sla, Septin1, Septin6, Septin9, SERHL2,
Sestd1, Aig1, Sfi1, Sft2d2, Sgce, Sh2d5, Sh3bgrl3, Shfl, Shisa5, Shisa8, Shroom4, Sigirr, Sinhcaf, Sirt3, Sirt5, Skap2, Sla2, Slain1, Slc18a1, Slc19a1, Slc22a3, Slc24a3, Slc25a1, Slc25a20, Slc25a23,
Slc25a4, Slc25a45, Slc27a1, Slc27a6, Slc30a4, Slc35b4, Slc35c1, Slc35e4, Slc35f2, Slc35f5, Slc35h1, Slc38a1, Slc39a11, Slc39a14, Slc39a6, Slc40a1, Slc41a1, Slc44a2, Slc50a1, Slc67a1, Slc6a15, Slc7a6, Slco3a1, Slco4a1, Smad1,
Smad4, Smim10l2a, Smim14, Smim19, Smo, Smpd2, Sms, Smyd2, Smyd3, Smyd5, Snd1, Snn, Snrpn, Snx10, Snx18, Snx4, Snx6, Snx9, Soat1, Socs5, Sorbs3, Sorl1, Sort1, Sox18, Sox4,
Spg21, Spi1, Spint2, Spns1, Spns2, Spns3, Spry2, Spsb4, Sptan1, Sptbn1, Sptssa, Srgn, Srpk2, Ssh3, Sstr2, St14, St6galnac4, Stap1, Stat3, Stat4, Stat5a, Stau2, Sting1, Stk26, Stox1,
Stx4a, Stx6, Suclg2, Susd3, Susd4, Syde1, Syk, Syt3, Tacstd2, Tagln2, Tamalin, Tapbpl, Tbc1d1, Tbc1d10c, Tbc1d16, Tbxa2r, Tcea2, Tceal5, Tcf7l2, Tcof1, Tdrkh, Tead2, Tert, Tes, Tex264,
Tfap4, Tfec, Tgfbr2, Tgif1, Thap3, Thnsl2, Thumpd1, Tie1, Timm9, Timp2, Tjp3, Tm2d2, Tm6sf1, Tmbim1, Tmco4, Tmed3, Tmed4, Tmem106c, Tmem158, Tmem176a, Tmem176b, Tmem185b, Tmem229b, Tmem254, Tmem273,
Tmem40, Tmem98, Tmsb4x, Tnfrsf13b, Tnfrsf18, Tnfrsf1a, Tnfrsf1b, Tnfsf10, Tnfsf14, Tnfsf9, Tomm34, Tor3a, Tor4a, Lcp1, Tpd52, Tpm2, Traf3ip3, Treml2, Trh, Trim16, Trim32, Trim35, Trim46, Trim47, Trip10,
Trp53, Trp53i11, Trp53i13, Trub1, Tsc22d3, Tsen34, Tspan14, Tspan3, Tspan4, Tspan5, Tspan6, Tspan9, Tspear, Tsr2, Ttc21b, Ttc7b, Ttpa, Twf2, Twnk, Txndc12, Txndc5, Txnip, Uaca, Uap1l1, Ubash3b,
Ube2d1, Ube2q1, Ubl3, Ubxn6, Ugdh, Unc119, Unc13d, Unc45b, Unc93b1, Usp11, Usp22, Vasp, Vav1, Vav3, Vgll4, Vim, Vipas39, Vipr2, Vnn1, Was, Wdfy4, Wdr1, Wdr12, Wdr4, Wdr41,
Wdr43, Wdr73, Wdr77, Whrn, Wls, Wnt5b, Wtip, Wwc2, Xpc, Xrcc5, Xxylt1, Ywhaz, Zbed3, Zdhhc1, Zdhhc18, Zdhhc8, Zdhhc9, Zfp1, Zfp12, Zfp36l2, Zfp422, Zfp521, Zfp523, Zfp532, Zfp57,
Zfp618, Zfp704, Zfp706, Zkscan17, Zmym3, ZNF184, ZNF358, Znrf1, Zscan2, Zyx

Down-regulated or lower (1378):
Aars1, Abat, Abca7, Abcb10, Abcb6, Abcb7, Abcb9, Abcg2, Abcg4, Abhd5, Abtb1, Acadl, Acap3, Acer3, Ache, Acin1, Ackr1, Acmsd, Acp1, Acp5, Acsl1, Acss1, Actn4, Adam10, Adam33,
Adcy6, Add2, Adipor1, Adissp, Adrb2, Aff1, Afg3l2, Afmid, Agfg1, Agfg2, Ago2, Agpat4, Agrn, Ahctf1, Aknad1, Alad, Alas2, Alkbh5, Alms1, Amfr, Amigo3, Ammecr1, Ampd3, Ank, Ank1,
Ankfy1, Ankle1, Ankrd52, Ankrd54, Ankrd9, Anln, Anp32b, Anp32e, Aoc2, Ap1b1, Ap2a1, Ap2a2, Apaf1, Apeh, Apex2, Aplf, Aplp2, Aqp1, Arel1, Arf5, Arfgef2, Arhgap11a, Arhgap19, Arhgap21, Arhgap23,
Arhgap33, Arhgef12, Arhgef39, Arih1, Arih2, Ark2n, Arl4a, Arl6ip1, Arl6ip6, Armc1, Armc9, Arnt, Arpc3, Arrb1, Arrdc2, Arrdc3, Artn, Asap1, Asb1, Asb6, Ascc3, Asf1b, Asns, Asph, Aspm,
Asxl1, Asxl2, Atad2, Atad2b, Atad5, Atf1, Atf4, Atg4a, Atg4b, Atg4d, Atg9a, Atl1, Atl2, Atl3, Atosb, Atp11c, Atp13a3, Atp1b2, Atp2a2, Atp2b4, Atp5if1, Atp6ap1, Atp6v0a1, Atp7b, Atp8a1,
Atxn2, Atxn2l, Aurka, Aurkb, Azin1, B3gnt3, B4galnt3, B4galt1, Bard1, Baz1a, Baz1b, Baz2a, Bcl2l1, Bcl2l11, Bcl2l13, Bcorl1, Becn1, Bicd2, Birc5, Birc6, Bltp3a, Blvrb, Bmp2k, Bnip3l, Bpgm,
Brca1, Brd8, Brox, Brpf1, Brpf3, Bsdc1, Bsg, Btaf1, Btg2, Btn1a1, Btrc, Bub1, C1galt1, C2cd2l, C2cd3, C2cd5, Ca1, Ca2, Cabin1, Cachd1, Cacna1g, Cactin, Cadm3, Camsap2, Capn1,
Capn5, Carhsp1, Carm1, Caskin2, Casp9, Cast, Cbx5, Ccdc25, Ccdc34, Ccdc6, Ccdc71l, Ccdc77, Ccdc82, Ccdc88c, Ccdc92b, Cchcr1, Ccna2, Ccnb1, Ccnb2, Ccnd3, Ccne1, Ccne2, Ccnf, Ccnl2, Ccnt2,
Ccp110, Ccrl2, Cd24a, Cd47, Cd55, Cd82, Cdan1, Cdc25b, Cdc27, Cdc42bpa, Cdc42ep4, Cdc6, Cdc7, Cdca3, Cdca4, Cdca8, Cdk12, Cdk16, Cdk2, Cdk5rap2, Cdk8, Cdkl1, Cdkn1b, Cdkn2c, Cdkn2d,
Cdkn3, Cdr2, Cdt1, Cdyl, Cecr2, Celf1, Cenpa, Cenpb, Cenpc1, Cenpe, Cenpk, Cenpl, Cep104, Cep128, Cep135, Cep152, Cep164, Cep192, Cep295, Cep350, Cep57, Cep72, Cep76, Cep85, Cercam,
Cgn, Chac2, Chaf1a, Chp1, Chst10, Chtf18, Cic, Cip2a, Cited4, Ckap2, Ckap2l, Ckap5, Clcn2, Clcn3, Clcn7, Clic4, Clk3, Cln8, Clspn, Cltc, Cmas, Cmpk2, Cmtr1, Cnnm2, Cnppd1,
Cnst, Cntrob, Col5a1, Coq10b, Cox11, Cpeb3, Cpeb4, Cpox, Cracd, Cramp1, Crat, Creg1, Crip2, Ctbp1, Ctcf, Ctsb, Ctse, Cul4a, Cxcr4, Cyb5a, Cyb5r3, Cyth3, D5Ertd579e, Daam1, Daam2,
Dapk2, Dbf4, Dcaf1, Dcaf10, Dcaf12, Dcaf6, Dck, Dclk2, Dclre1a, Dclre1b, Ddi2, Ddias, Ddx23, Dedd2, Dek, Dennd2b, Dennd2c, Dennd4a, Depdc1a, Depdc1b, Dgcr8, Cit, Dhrs11, Dhx9, Diaph3,
Dido1, Dlgap5, Dlst, Dmtn, Dmxl1, Dna2, Dnaja4, Dnajb13, Dnajb2, Dnajb4, Dnajc16, Dnase1l1, Dnase2a, Dnm2, Dnmt1, Dok4, Donson, Dop1b, Dot1l, Dpf3, Dpp8, Drp2, Drosha, Dsc2, Dsn1,
Dtl, Dync1h1, Dyrk1a, Dyrk3, E2f1, E2f2, E2f4, E2f7, E2f8, E4f1, Eaf1, Ect2, Ehbp1l1, Ehd1, Eif2ak1, Eif4enif1, Eif4g1, Eif5, Eif5a2, Elf2, Ell2, Eloa, Endod1, Enpp3, Ep300,
Ep400, Epb41, Epb42, Epc1, Epdr1, Epg5, Epn1, Epor, Eps15, Erc1, Ercc6l, Erfe, Eri1, Ermap, Esco2, Espl1, Evi5, Ewsr1, Ezh2, Ezr, Fahd1, Fam111a, Fam117a, Fam120a, Fam13b,
Fam20b, Fam220a, Fam234b, Fam241a, Fam53b, Fam76a, Fam76b, Fam78a, Fancd2, Fanci, Fancm, Fbxo3, Fbxo30, Fbxo34, Fbxo42, Fbxo48, Fbxo5, Fbxo7, Fbxo9, Fbxw2, Fcho1, Fdft1, Fech, Fen1, Fgd6,
Fhdc1, Fignl1, Fmr1, Fn3k, Fn3krp, Fnip2, Foxk2, Foxm1, Foxn2, Foxo3, Foxo4, Frmd4a, Fryl, Fth1, FTL, Fus, Fxr2, Fxyd1, Fyco1, Fzd5, Fzr1, G2e3, Gabpb2, Gadd45a, Galnt1,
Galnt10, Gan, Gapvd1, Garem1, Garre1, Gata1, Gcdh, Gch1, Gclc, Gclm, Gen1, Gfap, Gfi1b, Ggnbp2, Gid8, Gigyf2, Glrx5, Glul, Gmeb2, Golim4, Golm1, Golph3, Golph3l, Gpbp1, Gpcpd1,
Gpr146, Gpr155, Gps2, Gpsm2, Gpx1, Grap2, Grina, Gripap1, Gse1, Gsk3a, Gstt1, Gtf3c2, Gtpbp1, Gtpbp2, Gtse1, Gucd1, Gypc, H1f2, H3-3A, H3c13, Hace1, Hagh, Hapstr1, Haspin, Haus6,
HBE1, Hcfc1, Ppox, Hdac1, Hebp1, Hectd1, Hectd3, Hectd4, Helb, Helq, Hemgn, Herc1, Herc2, Hexim1, Hinfp, Hipk1, Hipk2, Hjurp, Hk1, Hmbs, Hmgb3, Hmmr, Hmox1, Hnrnpa2b1, Hnrnpu,
Hnrnpul1, Hnrnpul2, Hs6st1, Hspa4l, Hspb6, Hspbap1, Huwe1, Hycc1, Hyls1, Iba57, Ibtk, Icam4, Ifrd2, Ift80, Igsf3, Ikzf5, Il22ra1, Ilk, Ilrun, Incenp, Inpp5b, Ip6k1, Ipo7, Ipp, Iqgap3,
Irs2, Isca1, Isca2, Isg20, Itga4, Jak2, Jmy, Josd1, Josd2, Jund, Kat2b, Kat6a, Katnal1, Kcnn4, Kctd14, Kctd20, Kctd7, Kctd9, Kdm4a, Kdm5c, Kdm6a, Kdm7a, Kel, Khsrp, Kif11,
Kif13b, Kif14, Kif15, Kif18a, Kif18b, Kif20a, Mpp1, Kif22, Kif23, Kif24, Kif2a, KIF4A, Klf1, Klf13, Klf16, Klf3, Klf5, Klhl12, Klhl25, Kmt2b, Kmt5a, Knl1, Kntc1, Kpna1, Kpna3,
Kpna6, Kpnb1, Kras, Lancl2, Larp1, Larp1b, Larp4b, Lats2, Lbr, Lcor, Leng8, Lig1, Lin54, Lin9, Llgl1, Lmbr1, Lmna, Lmnb1, Lmtk2, Lnpk, Lpcat1, Lpcat3, Lrba, Lrig1, Lrrc20,
Lrrc39, Lrrc47, Lrrc57, Lrrc8c, Luc7l2, Macir, Mad2l1, Mafg, Mafk, Map2k3, Map3k1, Map3k20, Map3k7, Map4k5, Mapk1, Mapk8ip3, Marchf2, Marchf3, Marchf5, Marchf8, Marf1, Mark3, Mast2, Mastl, Mavs,
Maz, Mbd2, Mboat2, Mcm2, Mcm4, Mcph1, Mdc1, Med12, Med13, Med13l, Med14, Megf9, Memo1, Metap2, Mfhas1, Mfsd12, Mfsd2b, Mgll, Mgst3, Mical3, Micall2, Micu1, Mid1ip1, Mideas, Mier1,
Mier3, Miga2, Mims2, Mindy2, Minpp1, Mis12, Mis18bp1, Mki67, Mkln1, Mknk1, Mknk2, Mkrn1, Mllt10, Mms22l, Mns1, Mocs1, Mospd1, Mpp2, Mppe1, Mpst, Mrm1, Mroh2a, Mrs2, Msl2, Mss51,
Mtcp1, Mtf1, Mtfr1, Mtmr3, Mtor, Mvb12b, Mxd1, Mxd3, Mxi1, Mybl1, Mybl2, Myef2, Myh10, Myh9, Mylip, Mylk3, Mylpf, Myo15a, Myo19, Myo1d, Myo9a, Mzt1, Naaladl1, Nacad, Nadk2,
Nanos1, Napa, Narf, Natd1, Nbr1, Ncapd2, Ncapd3, Ncapg, Ncapg2, Ncaph, Ncoa4, Ncoa7, Ndc80, Nde1, Ndst2, Necap2, Neil3, Nek2, Nek8, Nelfcd, Nemp1, Net1, Neto2, Neu3, Neurl4,
Nfatc2ip, Nrf1, Nfyc, Nhlrc2, Nhlrc4, Ninl, Nipa1, Nipa2, Nktr, Nme3, Nmnat3, Noct, Nos1ap, Nploc4, Nprl3, Nptn, Nqo1, Sf1, Nrdc, Nrip3, Nsd2, Nsd3, Nsl1, Nt5c3, Ntn4,
Nudt4, Nudt9, Nuf2, Numa1, Nup153, Nup160, Nup188, Nup210, Nup50, Nup98, Nusap1, Nxpe2, Nxpe4, Odc1, Odf2, Ogdh, Oip5, Optn, Or10z1, Orc1, Orc2, Orc6, Ormdl3, Osbpl8, Otub2,
Otud5, Otud7b, Oxsr1, P2ry1, Pabpc4, Pacs2, Pacsin2, Pafah1b1, Paqr9, Parp16, Parpbp, Parvb, Pask, Paxip1, Pbrm1, Pbx3, pc, Pcif1, Pcmt1, Pcna, Pcnt, Pcyt1a, Pcyt1b, Pdia2, Pdik1l,
Pdpk1, Pds5a, Pdzk1ip1, Pfas, Pfkfb2, Pgp, Pgrmc2, Pheta2, Phf1, Phf10, Phf12, Phlpp2, Phospho1, Phyhip, Pi4k2b, Picalm, Pidd1, Piezo1, Pif1, Piga, Pigq, Pik3cb, Pik3r1, Pip4k2a, Pip4k2c,
Pip5k1b, Pir, Pithd1, Pitpnm1, Pitrm1, Pkd1l1, Pkd2l2, Pkhd1l1, Pklr, Pkmyt1, Pkn2, Pla2g4c, Plaat3, Plagl2, Plcl2, Plek2, Plekhf2, Plekho2, Plk1, Plk4, Plpp1, Pmepa1, Pnma1, Pnpla6, Pnpo,
Pola1, Pole, Polh, Polq, Polr2a, Pon2, Popdc2, Ppip5k1, Ppm1b, Ppm1d, Ppm1l, Ppp1cb, Ppp1r12b, Ppp1r15a, Ppp1r15b, Ppp1r37, Ppp1r9b, Ppp2r1b, Ppp2r5b, Ppp4r3a, Ppp6r2, Ppp6r3, Ppwd1, Prc1, Prdm10,
Prdx2, Prdx3, Mbp, Prkaa1, Prkab1, Prkag1, Prkar2b, Prnp, Prokr1, Prpf18, Prr11, Prr14l, Prxl2a, Psip1, Psme3, Psme4, Psmf1, Ptbp3, Ptdss2, Ptp4a3, Ptpa, Ptpn11, Qki, R3hdm1, Rab10,
Rab30, Rab3il1, Rab43, Rab6a, Rab8b, Rabgef1, Racgap1, Rad18, Rad21, Rad23a, Rad51ap1, Rad51c, Ralgapb, Ranbp10, Ranbp2, Rangap1, Rap1a, Rb1, Rbbp4, Rbbp8, Rbl1, Rbm15, Rbm33, Rbm38, Rec114,
Recql4, Reep4, Reep6, Rell1, Reln, Relt, Retreg2, Retreg3, Rev1, Rev3l, Rexo1, Rffl, Rfwd3, Rfx2, Rgcc, Rgs12, Rhag, RHCE, Riok3, Rlf, Rlig1, Rmdn3, Rmnd5a, Rnf10, Rnf11,
Rnf123, Rnf139, Rnf145, Rnf168, Rnf19a, Rnf20, Rnf212, Rnf26, Rnf38, Rnf40, Rngtt, Rpa1, Rpia, Rprd1b, Rps27a, Rraga, Rragd, Rrm1, Rrm2, Rsad2, Rusf1, S100a9, Samd1, Samd11, Samd14,
Samd4, Sass6, Sav1, Scaf11, Cd36, Scoc, Scrn3, Sdcbp, Sec14l1, Sec14l2, Secisbp2l, Sema4b, Senp2, Septin8, Serinc5, Sertad2, Sertad3, Setd1a, Setd3, Sap130, Sfmbt1, Sfswap, Sgk3, Sgo1, SGO2,
Sh2d4a, Sh3glb1, Sh3tc2, Sh3yl1, Shc1, Sik2, Sin3a, Sipa1, Sirt1, Ska1, Ska2, Ska3, Slbp, Slc11a2, Slc12a4, Slc14a1, Slc16a1, Slc16a10, Slc16a6, Slc1a5, Slc20a1, Slc22a23, Slc22a4, Gda, Slc25a21,
Slc25a25, Slc25a37, Slc25a38, Slc25a39, Slc25a42, Slc25a44, Slc25a51, Slc29a1, Slc2a4, Slc30a1, Slc30a10, Slc30a9, Slc38a5, Slc38a6, Slc3a2, Slc40a1, Slc43a1, Slc43a3, Slc44a1, Slc46a3, Slc4a1, Slc60a1, Slc6a4, Slc6a9, Slc71a2,
Slc7a1, Slc7a5, Slc9a1, Slfn14, Slk, Slx4, Smap1, Smarca5, Smarcc2, Smc2, Smc4, Smc6, Smchd1, Smcr8, Smg5, Smim1, Smox, Smpd4, Snap29, Snca, Snx22, Snx32, Socs4, Son, Sorbs1,
Sowaha, Sox6, Sp1, Sp3, Sp4, Spag5, SPATA31F1, Spata31f3, Spc25, Spdl1, Specc1, Spen, Sphk1, Spire1, Sppl2b, Spsb3, Spta1, Sptb, Srcap, Add1, Srrm1, Srrm2, Srrt, Srsf1, Srsf10,
Srsf4, Srsf5, Ssbp3, Ssh1, Ssx2ip, St3gal1, St3gal2, St3gal4, St3gal5, St3gal6, Stag2, Stag3, Stard9, Steap3, Stil, Stk11, Stk24, Stk35, Stk4, Stom, Stradb, Strip2, Stx11, Stx2, Suco,
Sun1, Sun2, Suox, Supt16, Susd2, Susd6, Suz12, Svip, Syne3, Synj1, Syt14, Szt2, Tab2, Tab3, Tac2, Tacc3, Tada2b, Taf1, Taf15, Taf4, Tal1, Tank, Taok2, Tapt1, Tars3,
Tatdn2, Tbc1d10b, Tbc1d24, Tbc1d2b, Tbccd1, Tbcel, Tcea1, Tceal8, Tcf19, Tcf20, Tcf3, Tedc2, Tent4a, Tent5c, Terf1, Tet3, Tfdp2, Tfrc, Tg, Tgm2, Thrap3, Thsd7b, Ticrr, Tifa, Tigd3,
Tinagl1, Tk1, Tlcd1, Tlcd4, Tlk1, Tln1, Tlnrd1, Tmc6, Tmc8, Tmcc2, Tmem120b, Tmem127, Tmem131, Tmem134, Tmem183a, Tmem184a, Tmem234, Tmem259, Tmem33, Tmem41b, Tmem64, Tmem86b, Tmem94, Tmod1, Tmpo,
Tmprss6, Tmx1, Tmx4, Tnfaip2, Tnfrsf14, Tnk1, Tnk2, Tnpo2, Tnrc6b, Tollip, Tom1l1, Tonsl, Top1, Top2a, Topbp1, Tor1aip2, Tpcn1, Tpra1, Tprg1l, Tpx2, Traf4, Trak2, Trappc10, Trim10, Trim56,
Trim58, Trim59, Trip12, Trmo, Troap, Tsc1, Tspan15, Tspan33, Tspan8, Tspo2, Ttk, Ttc9c, Ttll12, Tuba1c, Tubb1, Tubb4b, Tubgcp3, Tubgcp6, Tut7, Txnrd2, U2af2, Ubac1, Ube2c, Ube2e3, Ube2h,
Ube2j1, Ube2l6, Ube2o, Ube2s, Ube3c, Ube4a, Ublcp1, Ubn1, Ubp1, Ubr4, Ubtf, Ubxn2a, Ubxn7, Ucp2, Ufsp1, Ugt8a, Uhmk1, Uhrf1, Upf1, Urod, Uros, Usf2, Usf3, Usp15, Usp19,
Usp25, Usp32, Usp33, Usp34, Usp4, Usp45, Usp46, Usp48, Usp49, Usp7, Usp9x, Vamp5, Vangl1, Vcl, Vcpip1, Vkorc1l1, Vopp1, Vps13b, Vps13d, Vps35, Blm, Vrk2, Vsir, Vwf, Wac,
Wapl, Wbp11, Wdhd1, Wdr26, Wdr44, Wdr62, Wdr7, Wdr76, Wdr81, Wdr90, Wdr91, Wdtc1, Wipi1, Wipi2, Wnk1, Wnk4, Wrn, Wwp2, Xk, Xpo1, Xpo7, Xrn1, Yod1, Ypel4, Ypel5,
Ythdc2, Ywhah, Zbed4, Zbtb46, Zbtb7a, Zc3h4, Zc3hav1, Zcchc8, Zdhhc14, Zdhhc5, Zfand6, Zfp143, Zfp146, Zfp335, Zfp367, Zfp526, Zfp592, Zfp672, Zfp703, Zfp91, Zfpm1, Zgrf1, ZNF236, Znfx1, Sp2,
Zswim8, Zw10, Zwilch
